# AB-73-ZX03_1uM

Organism: Homo sapiens
Source: Harmonizome dataset NIBR DRUG-seq U2OS MoA Box Gene Expression Profiles
Set type: drug perturbation
Association: gene-drug perturbation associations by differential expression of gene following drug perturbation
Measurement: gene expression by RNA-seq

Dose=1uM, N-[(1R,3R)-3-[2-(3-chlorophenyl)ethynyl]-3-hydroxycyclohexyl]pyridine-3-carboxamide, mgluR5 Antagonists targeting GRM5 (Novartis, 66869370)

Increased expression (18):
HSPB1, HDAC5, LSM7, RHOG, RPL28, C1orf198, CRYAB, MYL2, GUK1, RPS15, C19orf33, PNKD, C12orf57, MRPL13, SSR4, COX6B1, TMEM160, MZT2B

Decreased expression (3):
MRPL35, CTNNAL1, TARDBP

Link: https://pubchem.ncbi.nlm.nih.gov/compound/66869370
